Gene list: GSE199644 3 V 1 PALMITIC ACID MOUSE
Species: Mus musculus
Database: Enrichr library RummaGEO DrugPerturbations 2025
Study: GSE199644
Set type: genes differentially expressed after treatment with a drug or compound
Resource: https://rummageo.com/

Up-regulated or higher (213):
Abcb6, Abcd1, Acaa2, Acrbp, Acss2, Adamts1, Adgre5, Aldh9a1, Ampd3, Angptl8, Antxr2, Anxa7, Por, AU040320, B4galt7, Bbc3, Bbs4, Bdh2, Bhlhe40, Bnip3, Btg1, Calcoco1, Camk2b, Capn1, Cbr1,
Ccdc157, Ccdc28a, Ccser2, Cd300lb, Cep95, Chd2, Cic, Cnppd1, Cntnap2, Coq10a, Cpt1a, Ctns, Cyb5r2, D2hgdh, Dalrd3, Dbp, Ddrgk1, Depp1, Dhrs7, Dmpk, Dnajb2, Dnajb9, Dnpep, Dop1b, Dusp6,
Dyrk1b, Ebp, Echdc1, Eci2, Enkur, Ep300, Epha7, Ephb6, Erlin2, Ern1, Etv3l, Extl1, Fads1, Fam120b, Fam171b, Fam20c, Fam234a, Fam3a, Fbrs, Fchsd1, Fktn, Flcn, Flt3l, Foxo3, Frat1,
Gabarapl1, Gdf15, Grina, Gse1, Hadh, Hax1, Hdac6, Helz2, Herpud1, Hid1, Hmox1, Hspa4l, Irx3, Itsn1, Kctd21, Kdelr1, Kiz, Klf11, Klf9, Kmt2e, Lcmt1, Lgals3bp, Lipe, Lonp1, Lpcat3,
Lpin1, Lrfn3, Mab21l3, Madd, Mafg, Map2k6, Mblac2, Mef2d, Mettl27, Mtmr11, Mtmr3, Mtnr1b, Mxd4, Ndrg1, Nfkb2, Nfkbie, Ngf, Niban1, Nr1h2, Pak1ip1, Pdk2, Pdk4, Pdzk1, Pgd, Phkg2,
Plcb1, Plcl2, Pld2, Plekha5, Plin2, Plpbp, Pmaip1, Pnpla6, Pnrc1, Pnrc2, Pold4, Psd, R3hdm2, Rassf6, Reep6, Relb, Rfx5, Rfxank, Rhou, Ripor1, Rnf123, Zfp36, Rogdi, Rps27a, Sack1h,
Sall1, Saraf, Sesn3, Setbp1, Shc1, Slc25a1, Slc25a20, Slc25a34, Slc25a44, Slc3a2, Slc48a1, Snx14, Soat2, Xdh, Spaca7, Spns1, Spsb2, Sqstm1, Srek1ip1, Srxn1, Ssh3, Stat3, Stx4a, Stx5a, Swap70,
Syvn1, Tapbpl, Tcim, Tex264, Tgif1, Tkt, Tlcd2, Tle5, Tnfrsf1a, Tnfrsf25, Tob1, Trafd1, Trim2, Tshz1, Tspan31, Ttc39c, Ttc9c, Tyk2, Uckl1, Usp20, Vegfa, Vmac, WASHC2C, Wbp2, Wnk4,
Xbp1, Xpa, Ypel2, Ypel3, Ypel5, Zc3h3, Zfand5, Zfp260, Zfp319, Zkscan14, Zmiz1, Zscan10, Zswim4

Down-regulated or lower (562):
Abce1, Abcf2, Acaca, Acad9, Actb, Actl6a, Actr3, Ajuba, Akap4, Akap8, Akt1, Akt3, Alkbh1, Alyref, Anp32e, Api5, Appbp2, Arf1, Arfip1, Arhgdia, Arln, Arpc4, Atad2, Atad5, Atf6b,
Atf7ip2, Atic, Atl2, Atp5mf, Aunip, Azin1, Bard1, Baz1b, Bltp2, Bmp2k, Bop1, Brd3, Brip1, Brms1l, Btf3, Bysl, C1qbp, Ca2, Calm1, Capn2, Capza1, Capza2, Carnmt1, Cav2, Cbfb,
Cbx2, Cbx5, Ccn5, Ccnd3, Ccne1, Ccne2, Cct3, Cct4, Cct6a, Cct7, Cct8, Cdc16, Cdc42, Cdc6, Cdca5, Cdca7, Cdk1, Cdk2, Cdr2, Cdt1, Cebpz, Cers5, Chaf1a, Chd1, Chek1,
Chst12, Chsy1, Chtop, Clcc1, Cnbp, Cnn3, Cnot6, Cnot9, Coro1c, Crb2, Cs, Cse1l, Cstf2, Ctps1, Ctu2, Cxadr, Cyrib, Dcaf13, Dck, Dcp2, Ddx1, Ddx21, Ddx23, Ddx39a, Ddx39b,
Ddx50, Ddx54, Ddx56, Dek, Dhfr, Dhps, Dhrs13, Dhx15, Dhx9, Dkc1, Dnmt1, Dnph1, Dph3, Dph5, Dtl, Dtymk, E2f1, E2f7, E2f8, Ect2, Eef1e1, Ehd4, Eif1ad, Eif1ax, Eif2s1,
EIF2S3, Eif3b, Eif3e, Eif3g, Eif3l, Eif4a1, Eif4a3, Eif4e, Eif4g1, Eif4h, Elac2, Elmod1, Enoph1, Epb41l2, Ercc6l, Erh, Eri1, Esf1, Etaa1, Exo1, Exog, Exosc2, Ezh2, F2r, Fabp5,
Fam91a1, Fam98a, Fam98b, Fancb, Far1, Fbl, Fbxo45, Fbxo5, Fen1, Fhl2, Fignl1, Fmr1, Fndc3b, Fst, Ftsj3, Fus, G3bp1, G3bp2, Ganab, Gart, Gemin6, Gfer, Gfm1, Gins1, Gmnn,
Gmps, Gnaq, Gnl3, Gps1, Gstcd, Gtf3c2, Hacd1, Haspin, Hat1, Haus6, Hdac2, Heatr3, Hells, Helq, Hey2, Hk2, Hmgb1, Hnrnpab, Hnrnpc, Hnrnpd, Hnrnpf, Hnrnpk, Hnrnpl, Hnrnpll, Hnrnpu,
Hsp90aa1, Hspa14, Hspa4, Hspe1, Hsph1, Iars2, Ifrd2, Il24, Ilf2, Immt, Ints7, Ipo4, Ipo5, Ipo9, Iws1, Jpt2, Kdelr2, Kif20b, Klhdc8a, Klhl22, Kpna1, Kpna2, Kpnb1, Larp1, Larp4,
Letm1, Lfng, Lig1, Lmnb1, Lpcat1, Lpgat1, Lrr1, Lrrc40, Lrrc59, Lrrk1, Lsm8, Ltv1, Luc7l, Luc7l2, Mcm10, Mcm2, Mcm3, Mcm4, Mcm5, Mcm6, Mcm7, Mcmbp, Metap2, Mettl16, Mgme1,
Mis18a, Mmgt1, Morf4l2, Mphosph10, Mre11a, Mrpl18, Mrto4, Msh6, Mtpap, Mtpn, Mtrex, Mybl2, Myef2, Myo1c, Naa15, Naa25, Naa40, Naa50, Nap1l1, Nap1l2, Nat10, Ncapd3, Ncaph, Ncbp2, Ndufaf4,
Nfatc2ip, Nfx1, Nfya, Nfyb, Nmt2, Noc4l, Nog, Nol10, Nol11, Nol6, Nolc1, Nono, Nop2, Nop56, Nop58, Nop9, Npm1, Sf1, Nsd2, Nsmce4a, Nsun2, Nucks1, Nucleolin, Nudcd1, Nup107,
Nup153, Nup155, Nup205, Nup43, Nup54, Nup85, Nvl, Nxt1, Obi1, Orc6, Otud4, Oxct1, Pa2g4, Pask, Pbk, Pcbp1, Pcmt1, Pcna, Pcolce2, Pdss1, Pelp1, Pes1, Pfas, Pfdn4, Pfn1,
Pgam1, Pgam5, Phb1, Phb2, Phgdh, Plau, Plekha3, Pno1, Pola1, Pola2, Pold1, Pole, Polr1b, Polr1g, Polr2b, Pop1, Ppa1, Ppan, Ppat, Pphln1, Ppie, Ppil1, Ppm1g, Ppp1r7, Ppp2ca,
Ppp3r1, Prkaa1, Prkci, Prkx, Prmt1, Prpf19, Prps1, Prr11, Psmc3ip, Psme3, Ptbp1, Ptges3, Puf60, Pum3, Purb, Pwp1, Qtrt2, Rab32, Rala, Raly, Ranbp1, Rbbp4, Rbbp7, Rbm12, Rbm19,
Rbm3, Rbmx2, Rbx1, Rcc1l, Rcc2, Rdh10, Rexo2, Rfc3, Rfwd3, Rmi2, Rnf145, Rpa1, Rpf2, Rpl24, Rpl27, Rpl27a, Rpl30, Rpl35, Rpl38, Rpl39, Rpl6, Rpl7l1, Rpl9, Rps10, Rps11,
Rps15, Rps15a, Rps3, Rps6ka4, Rras2, Rrm1, Rrm2, Rrn3, Rrp12, Rrp15, Rrp1b, Rrp9, Rrs1, Rsl1d1, Rtel1, Sae1, Sar1a, Sart3, Scoc, Seh1l, Selenoi, Sephs1, Septin4, Septin7, Serbp1,
Set, Sh3bp5l, Sh3tc1, Shcbp1, Shmt1, Shq1, Sinhcaf, Siva1, Slbp, Rfc1, Slc25a32, Slc2a2, Slc30a1, Slc35a4, Slc35e1, Slc5a6, Slc7a6os, Slf1, Smad2, Smarca5, Smarce1, Smc1a, Smc5, Smc6, Smchd1,
Sms, Smtn, Smtnl2, Smyd5, Snn, Snrpd1, Snrpd2, Snrpd3, Snrpe, Snx12, Snx5, Spef2, Srpk1, Srsf1, Srsf10, Srsf2, Srsf3, Srsf6, Srsf7, Ssr1, St13, Stip1, Stk35, Stmn1, Strap,
Sumo1, Sumo2, Sumo3, Surf6, Suv39h1, Suz12, Tardbp, Tbc1d1, Tbl3, Tbrg4, Tcf19, Tcp1, Tent5a, Tex30, Tfam, Tfdp1, Tfrc, Tgfbr2, Thada, Thap12, Thoc3, Thumpd1, Tigar, Timeless, Timm8a1,
Timp2, Tipin, Tk1, Tmem50b, Tmpo, Tmsb4x, Tmtc3, Tomm40, Tomm70a, Topbp1, Tra2a, Tra2b, Tram2, Trim37, Trub2, Tsr1, Ttf2, Tuba1b, Tubb6, Uba2, Ube2d3, Ube2i, Uchl5, Uck2, Uhrf1,
Umps, Ung, Usp39, Usp46, Usp48, Utp18, Utp20, Utp6, Uxs1, Vgll4, Vkorc1l1, Vma21, Vopp1, Wdhd1, Wdr3, Wdr36, Wdr4, Wdr43, Wdr46, Wdr5, Wdr74, Wdr75, Wdr76, Wdr77, Wnt7a,
Xpo5, Xpo6, Rad51, Xrcc2, YAE1, Ywhae, Ywhah, Zc3h18, Zgrf1, Zmynd19, Znhit6, Zwilch
